Organism: Mus musculus
Source: PTMsigDB
Category: sites that change under a treatment, curated by PhosphoSitePlus

Proteins with sites that go up (28):
- Irs1 (insulin receptor substrate 1): S307 up; S318 up; PMID 15143153, 14556646, 16055440, 16099431
- Gria1 (glutamate receptor, ionotropic, AMPA1 (alpha 1)): S849 up; PMID 17689977, 10844017
- Jun (Jun proto-oncogene, AP-1 transcription factor subunit): S63 up; S73 up; PMID 12881422, 16740738, 16055440
- Marcks (myristoylated alanine rich protein kinase C substrate): S152 up; S156 up; PMID 15084589, 22006917
- Tnni3 (troponin I, cardiac 3): S43 up; S45 up; PMID 12923217, 12003851
- Prkd1 (protein kinase D1): S916 up; S744 up; S748 up; PMID 11514571, 10473617, 19289471, 15590638, 9765302, 16814111 and 4 more
- Mapk14 (mitogen-activated protein kinase 14): T180 up; Y182 up; PMID 19324872, 10867029
- Mapk3 (mitogen-activated protein kinase 3): T203 up; Y205 up; PMID 12181353, 15199148, 11296227, 14576154, 16705159, 11912190 and 6 more
- Creb1 (cAMP responsive element binding protein 1): S133 up; PMID 17347670, 11912190, 10722651, 11909979, 12773393
- Atf2 (activating transcription factor 2): T53 up; PMID 19324872, 12110590
- Rps6ka5 (ribosomal protein S6 kinase A5): S375 up; PMID 18381464, 17117922
- Gabrb3 (GABRB3, gamma-aminobutyric acid type A receptor subunit beta 3): S432 up; S433 up; PMID 18184780, 26627235
- Akt1 (Akt serine/threonine kinase 1): T308 up; PMID 15122342, 16055440, 14623889
- Pparg (peroxisome proliferator activated receptor gamma): S112 up; PMID 21994940, 21690289
- Adam17 (a disintegrin and metallopeptidase domain 17): T735 up; PMID 17428986, 15923650
- Fxyd1 (FXYD domain-containing ion transport regulator 1): S83 up; S88 up; PMID 17095720, 16371442
- Ptk2b (PTK2 protein tyrosine kinase 2 beta): Y402 up; PMID 12446705, 12097497
- Rps6kb1 (ribosomal protein S6 kinase B1): T412 up; PMID 16055440, 10753872
- P68433: S28 up
- Snap25 (synaptosomal-associated protein 25): S187 up; PMID 18162553, 12417653
- Ctnnd1 (catenin delta 1): S879 up; PMID 18158786, 12885254
- Bad (BCL2-associated agonist of cell death): S112 up; S155 up; PMID 16403219, 10880354, 10574959, 19217411, 22006917, 10837486
- Rela (Rela proto-oncogene, NFKB subunit): S534 up; PMID 16840782, 15735738
- Prkcd (protein kinase C, delta): Y155 up; Y187 up; PMID 18059334, 10945993, 10783308, 8824297
- Mapk1 (mitogen-activated protein kinase 1): T183 up; Y185 up; PMID 1319055, 12181353, 15199148, 11296227, 1849075, 14576154 and 7 more
- Cfl1 (cofilin 1, non-muscle): S3 up; PMID 15199148, 22918940
- Raf1 (Raf1 proto-oncogene, serine/threonine kinase): S338 up; PMID 11782426, 10205168
- Rps6ka1 (ribosomal protein S6 kinase A1): S369 up; PMID 11278279, 11912190

Signature: PHORBOL ESTER
